Gene list: K562 NILOTINIB 100NM 24H
Species: Homo sapiens
Database: Enrichr library Sciplex Drug Perturbation Signatures 2025
Set type: genes differentially expressed after treatment with a drug or compound
Resource: https://jaspar.elixir.no/

Up-regulated or higher (497):
VWDE NSMCE2 PRPSAP1 HIPK2 SLC33A1 CA8 RANBP10 EIF2AK2 ESYT2 HELZ MACO1 DHDDS RNF138 ZNF652 RB1CC1 ZER1 ZDHHC14 TRIM33 PPP1R14C SASH1 CBFA2T2 PHF14 SFXN5 PARVB NGLY1
ATF7IP2 DAGLB RPS12 RAPGEF2 ZNF782 TXK NCOA2 KDM6A SIPA1L3 TRNAU1AP ABCB10 KIFAP3 PACS1 SMIM14 SLC30A5 FER CTSD PPP6R3 SKIC3 ADD2 ERC2 DHRS3 LGR4 UBE2D2 HUWE1
POM121C MIB1 RSRP1 HEMGN CFAP70 NIPAL3 SLC30A10 BCAS3 DENND4C WDFY3 ARID4B CUX1 PIGU PRKN FAXDC2 TNRC6C GYPE DMD LEPROTL1 ARID3B TACC3 RPL18 RSL24D1 SSH1 NEK7
SHLD1 TMEM135 TENM1 WRN STAT6 GTF3C2 BPTF RBL2 FBXO42 RBM33 CSTPP1 GPC5 RPAP2 ZMYND8 MARK3 TAF12 CD59 CDC25C TANK HECTD4 CTSB UBN2 TUT4 STAU2 SEPTIN6
AGPAT1 DYM ZNF138 SGMS1 DBF4 TMEM63B APTX MAPK8 RPL37A TFR2 USP15 VMP1 NRDC ARHGAP28 CASP8AP2 TCF7L2 ST3GAL3 SLC4A1 BLVRB HBG2 IKZF1 NUMB PRKAR2B TRIM66 LCOR
KMT2C ZFPM2 CPQ MED14 ZC3HAV1 CR1L TAF7 GNS PCYOX1 ZNF621 AASDH KCNT2 BLM AP2A2 ZBTB38 AP2B1 TXNIP STIM1 NUDT4 FAM222B LPIN2 LARP1 WIPF3 MOB1B DNAH14
SLC25A21 ARID1A SLC25A37 RPS18 FOXP1 ZNF586 ASAP1 USP8 TMEM245 N4BP2L2 SREBF2 PSME3IP1 UBE2I ARL5A USP9X TNRC6B GYPB NAPEPLD DNAJC6 LIMD1 STYXL1 UNK STAM ATP1B2 DDX6
AMMECR1 SOS1 ATM GKAP1 RTL10 RPL15 BRAF ELP4 KMT2E TAF1 CREB3L2 CEP162 OSBPL6 EXOC4 EPC1 ITM2C ABL1 UBE2H SCFD1 RPS2 PLD3 STAG2 MYO18A ESPN SQSTM1
HOMER2 PPP3CB NLRP1 SLC44A5 CPED1 ARID3A ST8SIA6 DEK SLC6A9 ARFGEF1 PPP1R21 MITF CENPK ERMP1 GATAD2B PPP1R10 REV3L KAT6A OTUD7B OGA CYTH1 MBD5 DCAF6 MUSK TBC1D5
ANK1 COL18A1 IQGAP2 VPS26C GABPB2 DENND4A ARIH1 CDR2 ABCC4 SATB2 SPTB ZNF609 KRIT1 SLCO2B1 WWOX BSG ERC1 AKAP9 NFATC2 DYNC1LI1 ICAM4 MYL4 TLCD4 WIPF2 ZNF280D
ADD1 TP53BP2 CA1 SNX6 BSDC1 NIPBL ZKSCAN1 POFUT4 PARD3 STAT5B RNF111 NPL ST3GAL2 ITCH TANC2 RHOT1 GSE1 DHTKD1 BTBD7 TAOK1 EIF2AK1 NCOA6 GPCPD1 ZNF292 NF1
PICALM PTPN4 KATNBL1 GPATCH8 ERMAP PPP1R12A ATL2 BCLAF1 SLC30A9 RABGAP1L FLOT2 MMS22L KMT2A RNF11 ZNF846 MAN1A2 MAP2K5 TSPAN5 RUNX1 RBM39 TANGO2 RNF215 GMPS TTC3 BMAL2
KIAA0319L FOXO3 TTBK2 NOL3 RPL13A PARP4 MFSD2B UBE2D3 TATDN3 FECH HBA2 EP300 ZRANB2 RPS11 PI4KA ABO YPEL1 MAPK14 ROBO2 TNRC6A RREB1 TTC17 CAMKMT EPB41 MYO18B
MTMR4 TRAPPC9 APOE CNOT10 CHST11 SPTA1 CPOX CRPPA USP49 TMEM165 PRR11 LMTK2 RPS29 HIP1 KDM5A ACBD3 TMEM164 HBA1 TESC DSCAM E2F2 NUSAP1 MXI1 PHF21A CORO1C
SERGEF SSBP3 R3HDM2 PRPF40A BCL2L13 SEC31A DMXL1 RHD SCAPER HBZ ARB2A HIC2 FBXL20 SRSF4 SLC39A3 UBE3C KEL TMOD1 ACYP2 RAI14 TBC1D23 PCDH9 SLC6A8 CSPP1 PPIL2
PTH2R ABCA8 TMEM59 PAN3 VPS13D EZH1 NR3C1 ZFR FAM20B ADAM10 PFKFB4 RELN ZNF638 ATP9B HIBADH FADS2 JAK2 RHCE LIN54 TRIM58 ORAI2 LTBP1 GALNT6 ZNF440 CSNK2A2
MAVS RPL32 ACSM3 OSBP2 HERC1 GALNT5 KDM3A HBE1 MYH10 ACTR2 ANP32B CENPU UBE2B AHNAK ENOSF1 RPS6KC1 TMEM63A MXD4 NCOA1 POU6F2 ATXN7L1 UBR4 BUB1B ANKRD36C MTHFR
FRYL OAT RPS20 NPRL3 PCSK6 TPGS2 KLHL22 SPG11 ABHD5 ANKS1A SETD5 RPS5 RBM26 RPL14 SLC7A11 POLK HBG1 LUC7L NDUFS1 DPP8 TNNT1 TM9SF3 PPM1H MRRF KLHL24
ATOSA SCIN GALNT10 CA12 PLOD1 PHKB KDM7A ALAS2 PPFIA1 SLC17A5 SFTPA2 USP24 SLC11A2 ZNF33B ANO10 SLC2A1 NEK9 GOLGB1 RPLP1 UBR3 TMEM131L SHPRH ACADM ZEB2 CDC27
SDCCAG8 KAT2B JARID2 SPECC1 RERG CYRIB ICE2 MAD1L1 ZNF273 TRIM24 DYRK1A H4C8 HP1BP3 ASAH1 CLTCL1 ANKIB1 NCOA4 MED13L GAB3 RNF182 SUMF1 CD58

Down-regulated or lower (500):
MCM4, GAB2, EIF4E, FNBP1, MBNL1, PPM1E, ASPM, CALN1, RBM15, DNAJC11, ETF1, FAM13A, HERC2, SMURF1, DIAPH1, SORT1, SENP5, ZNF106, BRIP1, ST6GAL1, SMARCC2, ARL15, STK40, RAPGEF1, UBAP2,
NAP1L1, PRR16, ZBTB11, CMIP, NOL10, CDC14A, SRRM1, PPA1, UTP20, SEC11A, PRKCA, GATA2, XPO5, POLR1A, NMT1, MED23, COTL1, GNAQ, LIN28B, URB1, TUFM, CBFB, FAM171A1, GSTCD, DESI2,
LARP1B, CFH, LYPLA1, TYW1B, CLASP2, FSCN1, EVL, LONP1, PDLIM5, DNAJC5, SORBS1, TRAP1, RPL35, CHD7, HSP90AA1, TPX2, SMARCA4, RABEP2, XRCC2, OSBPL8, PPP2R2A, CMSS1, CTPS1, EIF3M, TAF4B,
ARHGAP24, USP6NL, MED27, NAA25, FYB1, SAMSN1, ESYT1, SCN9A, ABL2, RCSD1, DYNC1H1, KLHDC10, ARL8B, CAP1, HSPA9, UNC13D, PGK1, IGF2BP1, ATP2A2, SMIM44, SPRED1, RPS3, KPNB1, KDM4B, RAB3GAP2,
JAK1, GTF2IRD1, SPAG9, MED13, CASS4, PSME4, PNISR, AK1, IPO7, TRNT1, BUB1, NASP, TRAPPC10, AHI1, FAF1, DLGAP4, TTC7B, CELF1, RPS16, ODR4, ESRRB, MTDH, NFATC3, STON2, STARD3,
MYO3B, SIPA1L1, SARS2, LEPROT, PRKRIP1, LRP12, LRRC8B, IMMP2L, PTBP1, EIF3H, FAM168A, PARP1, DDX46, BMP2K, ARHGAP21, KIF2A, SMAD3, NUP153, BTBD1, MARCHF6, HSPA5, NR2F2, DDX10, BAZ1B, SLC39A11,
SMYD3, EIF3I, CPEB4, AAK1, MAP7D3, STXBP5, LYN, ELOVL5, FOXK2, RPSA, HPCAL1, CALU, NLK, GALNT2, NCLN, XRCC6, VCL, PKP4, ADAMTS14, SRPK1, MAP4, GAPDH, ADGRV1, KRT8, CCNY,
SERTAD2, HNRNPR, FNDC3B, WDFY2, MYO9A, TTC28, SEMA4B, ZMPSTE24, ASPH, GRAP2, MED15, BZW2, PDSS2, TAF15, MTCH2, RASSF3, RAB27A, EPS15, CTBP2, TTL, PTPN7, MAP4K4, ARHGAP6, MTHFD1L, CELF2,
FLNC, TGFB1, RRP1B, SH2B3, TFCP2, UQCRC1, MACF1, NCAM2, LIMS1, AP3M1, MPZL1, IGF2BP3, CENPF, RERE, SPTBN1, CLIP1, FLNA, LRP8, TBX18, EIF2B3, SPRED2, MCAM, TNIK, UBE2L3, MDN1,
FUT8, COX8A, EIF4G3, HNRNPAB, PPP6R1, CHML, CHCHD3, FANCD2, TIMM23B, PHACTR4, GNB1, GABRG3, POLR1B, VIM, NR6A1, DNAJB6, SRRM2, BCOR, LYRM4, TLK1, ANKRD17, EML4, PKM, DDX56, SF3A3,
PRKCB, PLCL1, VARS1, BACH2, WARS1, ROCK1, LRPPRC, GATAD2A, RAP1B, BRI3BP, RCC1, CORO1B, FDPS, TET1, VHL, CAPN2, FBXW7, DNAJC7, GPHN, IQGAP1, KIF13A, INTS10, SMC1A, PTK2B, TASOR2,
EIF4G1, ITPR1, USP3, DIP2B, PNKP, OLA1, AFG2A, RABEPK, SOX6, PDCD11, MTREX, SUSD1, PGPEP1, PRPF8, ACACA, HSPD1, SEPTIN11, BRIX1, SSBP2, CABIN1, CAVIN1, RC3H1, ANKLE2, MAP4K3, TMEM209,
SLC6A6, RTN4, MKI67, HMGA1, AFF1, CLTC, TAC4, DNPEP, AIG1, CFAP161, DENND1A, DNAJC1, DMTF1, XPO4, RAB11FIP1, OSBPL3, URB2, PRRC2C, RPTOR, YES1, POTEF, MAML2, PARD3B, BIRC6, SMC3,
NARS2, MAP1B, OPA3, AMOTL1, CKAP5, TSC22D2, SLC2A3, BRD4, YDJC, GLG1, RPS14, PLEC, KNOP1, EDARADD, CNKSR3, MAN1A1, WDR33, GFM1, TCERG1, SACK1A, P2RX1, UGGT2, NUCB1, UCK2, RHOH,
DHX15, MYB, TNFRSF10A, SCARB1, MADD, SAMD4A, MED12, EZH2, CFLAR, RHOBTB3, SERBP1, MGAT5, RHBDD2, NFIA, SRP72, DNMT1, ZNF496, NFAT5, COP1, PRKDC, PHACTR2, SEC24B, TBL1X, COASY, ANGPT1,
CCT5, RAB14, NMU, CAPZA1, SORCS1, CHD4, ANTXR2, SLC20A2, ARHGAP18, LDLR, NUP214, CRADD, PDIA3, PHGDH, SEPTIN9, LTN1, ADAMTS3, DYNLL1, LARS2, SPIRE1, GFOD1, GRIN2D, GLUL, ACSL3, GSK3B,
VPS72, SEL1L3, ABHD2, ELP2, GSPT1, TCF12, NOC2L, PDE4DIP, HSP90B1, PCED1B, RNF157, CDCP1, TNFAIP8, EXOC6, UBE2R2, ENO1, TIMP1, MRTO4, TIMM17A, KRT18, VDAC2, SUPT3H, ACTN4, TPST2, TNPO3,
ADCY7, PTGER3, ZNF800, HMGCS1, CEP85, ALDH1A2, BCL2L1, FNDC3A, WDR44, DKC1, AP3B1, CDKAL1, ANK3, YARS1, PA2G4, GMDS, GPATCH4, DCHS2, TRPC4AP, SMARCC1, VCP, UBR2, CNTNAP2, PLEKHB2, ELOF1,
CEP83, RHEB, ITGA5, NRIP1, PTBP3, EPB41L2, GMPR, WT1, MSL2, PHTF2, ZNF654, SND1, CENPP, FAM135A, STEAP1B, SPATS2L, TNRC18, NARS1, R3HDM1, SLC20A1, P4HB, TBL1XR1, SLC71A2, SLC35F2, UBA6,
KCNQ5, EEF1D, CARD11, FGF13, CCNI, RCOR1, POM121, MBOAT2, MLXIP, S100PBP, E2F3, STAT5A, COPB1, XRCC5, IGF2R, FBXO28, ZYG11A, CCDC88A, ITPRIP, CLIP2, ABHD3, UBE2E1, SFXN1, IARS1, BCAT1
